Organism: Homo sapiens
Source: Harmonizome dataset LINCS L1000 CMAP Signatures of Differentially Expressed Genes for Small Molecules
Set type: small molecule perturbation
Association: gene-small molecule associations by differential expression of gene following small molecule perturbation
Measurement: gene expression by L1000 assay

Increased expression (57):
DDIT4 HSD17B11 DBI CEBPD F13A1 PRKCD S100A2 CRIP1 GADD45B EMP1 MAOA KDM5D PER1 RGS2 PDK4 NFKBIA SERPINE1 MAPT SPEN KLF9 DDX3Y GLRX TFAP2B SYBU 1060P11.3
CDKN1A DEPP1 FKBP5 TIPARP AQP3 ADAMTS1 KBTBD11 AREG ZFP36 PPL ZBTB16 FGG MALL DUSP1 CP CRYBG1 CRIP2 F3 KRT14 ALCAM FOSB NOL3 KLF6 CDK19 KRT5
KRT6A ACSL1 CPM SFN TSC22D3 EVL TYRP1

Decreased expression (45):
- ALOX5AP (arachidonate 5-lipoxygenase activating protein)
- BLNK (B cell linker)
- BMP2 (bone morphogenetic protein 2)
- C6orf62 (chromosome 6 open reading frame 62)
- CCL2 (C-C motif chemokine ligand 2)
- CCL8 (C-C motif chemokine ligand 8)
- CLU (clusterin)
- CRISP3 (cysteine rich secretory protein 3)
- CXCL11 (C-X-C motif chemokine ligand 11)
- CXCL13 (C-X-C motif chemokine ligand 13)
- ESR1 (estrogen receptor 1)
- FEZ1 (fasciculation and elongation protein zeta 1)
- FOSL1 (FOS like 1, AP-1 transcription factor subunit)
- GAS1 (growth arrest specific 1)
- GATA6 (GATA binding protein 6)
- HHEX (hematopoietically expressed homeobox)
- HMGCS2 (3-hydroxy-3-methylglutaryl-CoA synthase 2)
- HMOX1 (heme oxygenase 1)
- HSPA1A (heat shock protein family A (Hsp70) member 1A)
- ID4 (inhibitor of DNA binding 4)
- IER3 (immediate early response 3)
- LAMA4 (laminin subunit alpha 4)
- LCN2 (lipocalin 2)
- LEF1 (lymphoid enhancer binding factor 1)
- MACF1 (microtubule actin crosslinking factor 1)
- MMP12 (matrix metallopeptidase 12)
- MMP9 (matrix metallopeptidase 9)
- NQO1 (NAD(P)H quinone dehydrogenase 1)
- OLFM4 (olfactomedin 4)
- PCNA (proliferating cell nuclear antigen)
- PTPRN2 (protein tyrosine phosphatase receptor type N2)
- QPCT (glutaminyl-peptide cyclotransferase)
- QPRT (quinolinate phosphoribosyltransferase)
- RAI14 (retinoic acid induced 14)
- RASGRP1 (RAS guanyl releasing protein 1)
- RELB (RELB proto-oncogene, NF-kB subunit)
- SCG5 (secretogranin V)
- SLC12A2 (solute carrier family 12 member 2)
- SLC24A3 (solute carrier family 24 member 3)
- SMAD3 (SMAD family member 3)
- SORL1 (sortilin related receptor 1)
- TFF3 (trefoil factor 3)
- TMEM158 (transmembrane protein 158)
- TOX3 (TOX high mobility group box family member 3)
- TRD (T cell receptor delta locus)

Gene set: BRD-K00824317_-666_A549_6.0_h_10.0_um
